Organism: Homo sapiens
Source: Enrichr library LINCS L1000 Chem Pert Consensus Sigs
Set type: genes differentially expressed after treatment with a drug or compound
Resource: https://maayanlab.cloud/sigcom-lincs/#/Download

Up-regulated or higher (246):
MB, TRIOBP, EPHX1, SC5D, GDI1, HSPA6, CALML4, TIMP1, ACACA, LPIN1, NAV2, TST, NSDHL, FTH1, ECH1, TPPP3, ATP5MC2, NBEAL2, ACSL1, FGFBP1, ABCC3, LPAR2, ACLY, LDLR, MARCKS,
FHOD3, CELSR2, HMGCR, NPY1R, CFB, GALNT7, ARHGEF2, ABLIM3, YPEL5, CRYBG1, CXCL12, FADS2, TBC1D8, NUPR1, PANK3, SLC2A10, MREG, SLC25A1, DDIT4, PERP, S100A14, CYP51A1, TOX3, ATP6AP1, ANG,
ORAI3, SCD, SPINK1, INSIG1, CHAC1, SCNN1A, LSS, AMMECR1, TBL1X, ERG28, GPX2, MVP, TCN1, SMPDL3A, VAT1, TRIM16, HERPUD1, PYCARD, PSCA, EMP2, BCAS1, QPRT, F8, ZNF185, DBI,
TSPO, CARD10, LGALS2, CD9, RTL8C, PGD, WDTC1, AKR1C2, CST3, CCNG2, ELOVL6, EML1, FLRT2, CHP1, ADIPOR2, CPA3, PIK3R3, TMEM165, SLC27A2, TRIM29, TLE1, DHCR24, SQLE, BIN1, DES,
AKR1C1, NPC1, MAGED2, SLC3A1, RAP2A, MYO6, ACAT2, BTG1, WFDC1, FXYD3, PPM1H, ANXA9, TMPRSS4, ADGRG1, MKNK2, TSC22D3, SLURP1, HPGD, MAGED1, DHCR7, BPIFA1, NQO1, FBLN1, RAPGEFL1, PDCD4,
TMEM97, S100P, TCAP, MPHOSPH8, CDKN1C, NPIPB3, PENK, SSR4, CALML5, ANK2, WIPI1, SCGB2A1, DEFB1, FAM50A, PCYOX1L, CEACAM5, EPHA3, CRABP2, CALML3, ZBTB18, RABAC1, RPL10, PCSK6, CYP1B1, PRUNE2,
CSTA, SCPEP1, FGG, ARMCX3, GALNT6, FDFT1, SYT1, PLPP3, INSM1, CTBP2, ENO2, CEACAM6, HSD17B7, ATP2B4, G6PD, TRIB3, FN1, MYB, HMGB3, FABP3, TM7SF2, IGBP1, SRD5A1, AOC1, CES1,
SERPINA1, MSMO1, MVD, SLCO4C1, TFF1, RDH11, STXBP1, TNNC2, EBP, TRAPPC6A, FDPS, PNPLA3, FADS1, ECM1, PAN2, MVK, ZMYND8, TNNT1, DIAPH2, SULT1A1, MLPH, CCL19, CETN2, CYP2C18, AKR1C3,
SREBF1, HSPA1A, SLC35E2B, CDC25B, SREBF2, TULP3, PIR, HDAC6, ALDOC, TCTN1, FASN, CDH1, ELOVL5, CRISP3, MAFB, CTH, HNRNPA1, STK10, ULK1, SLC2A6, RAB5B, REEP1, MID1IP1, APOD, IDH1,
POF1B, VEGFA, TTN, ACSL3, PNRC1, SLC12A2, AACS, TXNIP, NDE1, MSRB1, MGLL, TJP2, IDI1, TFF3, C7, WDR13, ME1, LIPA, AUTS2, IGFBP6, AGR2

Down-regulated or lower (249):
MRTO4, CD38, HHEX, ABCE1, ZNF239, MT1M, RND3, CNN3, SELENOP, FKBP11, CCN1, EIF5A, IGFBP3, GCFC2, EED, TPM1, BAG2, SHQ1, FOSB, TMEM70, RRS1, LAPTM5, ROPN1B, CDC20, DDX18,
IFI27, YRDC, SGPP1, ZPR1, BYSL, AMD1, TRIP13, WDR1, NDUFAF4, UTP18, SRM, CIRBP, SLC25A32, TAGLN, FCER1G, TFRC, CP, RUVBL1, WDR3, PMP22, PER2, GRPEL1, MAK16, SCRG1, TEX10,
ANP32E, GLIPR1, ALDH5A1, CLIC5, SMURF2, PLK2, IFRD2, DNTT, CHMP2B, DPH2, PPIF, TFAM, CCND3, NLE1, ANXA1, UCK2, IMPDH2, TMEM267, RPIA, BOP1, SLC2A5, SLC16A1, C1QB, ANXA3, GLS,
PLAU, SUMO3, ALG8, LAPTM4B, CKLF, RSAD2, BANK1, RCAN1, PWP2, PRKCI, MTPAP, SLC26A3, MMP9, SLC19A1, MYBL1, AEN, NPM3, CXCL8, KRT23, WDR12, AQP4, STK17A, SATB2, EIF4G1, SPOCK1,
TGFB2, CAP2, BTG3, CDH2, CSGALNACT1, CXCL1, TMEM126B, CHL1, SUB1, NOC3L, RUVBL2, NOP16, PALLD, CTNNAL1, ANGPT1, MT1E, CHERP, GPRC5A, PDLIM1, FAM216A, UQCRC1, C1QBP, SLC39A14, PUS7, RRP1B,
PRKD3, TMX2, PON3, CTSZ, PNO1, ODC1, SDC2, HLA-DQA1, LMO3, NUP160, IDH3A, ELP5, KRT7, SNX10, ELK3, RRP15, DHRS2, NEDD9, EGR3, PUM3, NUP155, PDSS1, FOLR1, PNMA8A, CADM1,
DTNA, F2RL1, ME2, HSP90AA1, LCN2, ACTN1, DIRAS3, POLR2L, ITGA6, PRKDC, TMEM185B, LTF, EAF2, GNG10, CCL2, ADM, TRMT13, PRMT3, DKK4, CCT2, PFAS, PDLIM2, TPRKB, SRGN, HLTF,
WDR43, ALDH1A3, PPRC1, REXO2, LIF, FHL2, TPTE, SPARCL1, NFIB, SLC26A2, NOLC1, IL1RAP, PLOD2, PDE4B, SLIRP, ENOPH1, DKK1, MRPL12, MT1H, CLEC2B, GBP1, POLR3G, DDX21, ZMAT3, AGPAT5,
TDO2, CCT5, TSR1, COL11A1, GADD45B, SELL, LAMP3, MRPS2, CCN2, EIF5B, SCG2, SLC4A4, AKAP12, TGFBI, CCT7, CD320, PAK1IP1, FOSL1, UBA2, MXRA5, KLF10, SMAD3, MICAL2, AASDHPPT, TIPIN,
MFNG, DLC1, CHI3L2, RIOX2, EGR1, RGCC, SLC1A3, TPD52, FABP5, SEH1L, CCDC86, ABCG2, DDX10, CCL8, MYL9, HERC5, ANOS1, FNDC3B, TASOR2, HSPD1, TMEM158, CASP10, SAMSN1, TNFRSF12A

Gene list: Fluvastatin
